BRD-K92742972_2-({[2-(4-ethoxyphenyl)-5-methyl-1,3-oxazol-4-yl]methyl}thio)-N-(2-furylmethyl)acetamide MLS-0052895.0001_PC3_24.0_h_10.0_um
Homo sapiens, Harmonizome dataset LINCS L1000 CMAP Signatures of Differentially Expressed Genes for Small Molecules

Set type: small molecule perturbation
Association: gene-small molecule associations by differential expression of gene following small molecule perturbation
Measurement: gene expression by L1000 assay

Increased expression (15):
- EREG (epiregulin)
- GATM (glycine amidinotransferase)
- IGFBP5 (insulin like growth factor binding protein 5)
- HOPX (HOP homeobox)
- CLC (Charcot-Leyden crystal galectin)
- PCK1 (phosphoenolpyruvate carboxykinase 1)
- 1060P11.3
- MMP9 (matrix metallopeptidase 9)
- ALDOB (aldolase, fructose-bisphosphate B)
- NCAM1 (neural cell adhesion molecule 1)
- BEX1 (brain expressed X-linked 1)
- MS4A3 (membrane spanning 4-domains A3)
- ELANE (elastase, neutrophil expressed)
- CYP2E1 (cytochrome P450 family 2 subfamily E member 1)
- IGFBP2 (insulin like growth factor binding protein 2)

Decreased expression (18):
- RPL38 (ribosomal protein L38)
- CTTN (cortactin)
- CCDC86 (coiled-coil domain containing 86)
- ARL6IP5 (ARF like GTPase 6 interacting protein 5)
- SLC12A2 (solute carrier family 12 member 2)
- RPS11 (ribosomal protein S11)
- CDC42 (cell division cycle 42)
- UBE3C (ubiquitin protein ligase E3C)
- PROM1 (prominin 1)
- OXA1L (OXA1L mitochondrial inner membrane insertase)
- LYPLA1 (lysophospholipase 1)
- G3BP1 (G3BP stress granule assembly factor 1)
- ADI1 (acireductone dioxygenase 1)
- REEP5 (receptor accessory protein 5)
- CLTB (clathrin light chain B)
- RPL27A (ribosomal protein L27a)
- MORC4 (MORC family CW-type zinc finger 4)
- XPO7 (exportin 7)
